kinetin-6073
Homo sapiens, Harmonizome dataset CMAP Signatures of Differentially Expressed Genes for Small Molecules

Set type: small molecule perturbation
Association: gene-small molecule associations by differential expression of gene following small molecule perturbation
Measurement: gene expression by microarray

Increased expression (100):
TGM2, CARD10, MTCL2, SCN11A, CYP2A7, RSU1, UBE3A, TDRD12, HSD3B1, TSPY1, TNFAIP3, GALR2, HPGDS, BEGAIN, ITGB3, MRPS18C, ZNF415, LRRC17, LCMT2, CAMSAP1, CCR1, CDK18, LPCAT4, MOGAT2, PCDH11Y,
COL4A1, FCGR2A, TTLL4, CEACAM7, TNFRSF25, RORC, DCAF15, EPN1, TAS2R9, SERPINI1, SERPINB13, IHH, N4BP2L1, GRIP2, ZNF493, L3MBTL1, SLC6A13, ENTPD3, SLC9A5, RGS14, MS4A5, DMWD, GPR15, HOXA11, RAB3B,
EHD1, HOXD9, CFAP70, MFSD6, TTC38, CYP1A2, FKBP6, PSAT1, TAGLN3, CRYBG2, BIN1, LAMP1, FEZ2, HTR4, PDLIM3, TCL6, ICAM1, TNFRSF10C, PML, FRMD4B, ALX4, PDE4C, NOVA1, CRTC1, CNTNAP2,
PHLDA1, SLCO2A1, LPAR4, PAX3, MRC2, HGF, ITPR1, TLE2, CATSPERZ, EDN2, GFI1, ADGRB3, GGTLC1, ZKSCAN8, HR, CLCN6, CPLANE1, PEX3, MUC5B, KIR2DS4, DOCK5, PPFIBP2, A4GNT, TRMT44, APOBEC1

Decreased expression (98):
- DNMT3A (DNA methyltransferase 3 alpha)
- TMLHE (trimethyllysine hydroxylase, epsilon)
- C3orf18 (chromosome 3 open reading frame 18)
- ZSCAN26 (zinc finger and SCAN domain containing 26)
- GTF2A1 (general transcription factor IIA subunit 1)
- TMCC2 (transmembrane and coiled-coil domain family 2)
- MYO1F (myosin IF)
- FOXRED2 (FAD dependent oxidoreductase domain containing 2)
- FAM30A (family with sequence similarity 30 member A)
- IRF6 (interferon regulatory factor 6)
- APOD (apolipoprotein D)
- PRPH (peripherin)
- DGAT1 (diacylglycerol O-acyltransferase 1)
- TGFBR1 (transforming growth factor beta receptor 1)
- DNAJA4 (DnaJ heat shock protein family (Hsp40) member A4)
- ZNF480 (zinc finger protein 480)
- SLC44A1 (solute carrier family 44 member 1)
- NR1H2 (nuclear receptor subfamily 1 group H member 2)
- SLC12A8 (solute carrier family 12 member 8)
- USB1 (U6 snRNA biogenesis phosphodiesterase 1)
- DNAL4 (dynein axonemal light chain 4)
- KLHL21 (kelch like family member 21)
- CHPF (chondroitin polymerizing factor)
- FGD1 (FYVE, RhoGEF and PH domain containing 1)
- HSPA1L (heat shock protein family A (Hsp70) member 1 like)
- GNG4 (G protein subunit gamma 4)
- MANBA (mannosidase beta)
- ASPHD1 (aspartate beta-hydroxylase domain containing 1)
- BMP10 (bone morphogenetic protein 10)
- AGPAT3 (1-acylglycerol-3-phosphate O-acyltransferase 3)
- GTF3C5 (general transcription factor IIIC subunit 5)
- STAG3L4 (STAG3 cohesin complex component like 4 (pseudogene))
- KPNA5 (karyopherin subunit alpha 5)
- NUDT13 (nudix hydrolase 13)
- GMPR (guanosine monophosphate reductase)
- ATAD5 (ATPase family AAA domain containing 5)
- ALS2CL (ALS2 C-terminal like)
- RAB3D (RAB3D, member RAS oncogene family)
- RLN1 (relaxin 1)
- C14orf93 (chromosome 14 open reading frame 93)
- ZNF767P (zinc finger family member 767, pseudogene)
- ARMC6 (armadillo repeat containing 6)
- H2BC11 (H2B clustered histone 11)
- PMCH (pro-melanin concentrating hormone)
- SCHIP1 (schwannomin interacting protein 1)
- TAB1 (TGF-beta activated kinase 1 (MAP3K7) binding protein 1)
- GADD45G (growth arrest and DNA damage inducible gamma)
- HLA-DRB1 (major histocompatibility complex, class II, DR beta 1)
- CWF19L1 (CWF19 like cell cycle control factor 1)
- NOL10 (nucleolar protein 10)
- TCHH (trichohyalin)
- CES3 (carboxylesterase 3)
- TFF2 (trefoil factor 2)
- KIAA0319L (KIAA0319 like)
- PODXL2 (podocalyxin like 2)
- CORO7 (coronin 7)
- TRIM21 (tripartite motif containing 21)
- PACS1 (phosphofurin acidic cluster sorting protein 1)
- FBXO22 (F-box protein 22)
- XYLT1 (xylosyltransferase 1)
- LY6G6C (lymphocyte antigen 6 family member G6C)
- ATP8B2 (ATPase phospholipid transporting 8B2)
- HERC5 (HECT and RLD domain containing E3 ubiquitin protein ligase 5)
- SLC9A1 (solute carrier family 9 member A1)
- PHC1 (polyhomeotic homolog 1)
- TRABD (TraB domain containing)
- RAD54L2 (RAD54 like 2)
- EHMT1 (euchromatic histone lysine methyltransferase 1)
- MSI1 (musashi RNA binding protein 1)
- SLC17A2 (solute carrier family 17 member 2)
- PCDHB13 (protocadherin beta 13)
- MYOZ3 (myozenin 3)
- GPRIN2 (G protein regulated inducer of neurite outgrowth 2)
- SLC26A2 (solute carrier family 26 member 2)
- ZNF747 (zinc finger protein 747)
- METTL16 (methyltransferase 16, RNA N6-adenosine)
- INPP5J (inositol polyphosphate-5-phosphatase J)
- ZNF492 (zinc finger protein 492)
- TUT1 (terminal uridylyl transferase 1, U6 snRNA-specific)
- A1CF (APOBEC1 complementation factor)
- H1-3 (H1.3 linker histone, cluster member)
- KIR2DS1 (killer cell immunoglobulin like receptor, two Ig domains and short cytoplasmic tail 1)
- PDE6B (phosphodiesterase 6B)
- HOXB2 (homeobox B2)
- ZNF324 (zinc finger protein 324)
- NKAIN1 (sodium/potassium transporting ATPase interacting 1)
- POMT2 (protein O-mannosyltransferase 2)
- WNT10B (Wnt family member 10B)
- BTBD2 (BTB domain containing 2)
- SERPINA5 (serpin family A member 5)
- RFXAP (regulatory factor X associated protein)
- CENPO (centromere protein O)
- FKBP10 (FKBP prolyl isomerase 10)
- RAPSN (receptor associated protein of the synapse)
- MAFB (MAF bZIP transcription factor B)
- MAPKBP1 (mitogen-activated protein kinase binding protein 1)
- C1QTNF3 (C1q and TNF related 3)
- GASK1B (golgi associated kinase 1B)
